Organism: Homo sapiens
Source: Enrichr library LINCS L1000 Chem Pert
Set type: genes differentially expressed after treatment with a drug or compound
Resource: https://clue.io/

Up-regulated or higher (36):
- ITGB4 (integrin subunit beta 4)
- AGTR2 (angiotensin II receptor type 2)
- IGSF3 (immunoglobulin superfamily member 3)
- PCBD1 (pterin-4 alpha-carbinolamine dehydratase 1)
- KIR3DL1 (killer cell immunoglobulin like receptor, three Ig domains and long cytoplasmic tail 1)
- ARHGAP35 (Rho GTPase activating protein 35)
- C6orf62 (chromosome 6 open reading frame 62)
- IDH3A (isocitrate dehydrogenase (NAD(+)) 3 catalytic subunit alpha)
- DHRS2 (dehydrogenase/reductase 2)
- ADRA1A (adrenoceptor alpha 1A)
- P2RY14 (purinergic receptor P2Y14)
- ITCH (itchy E3 ubiquitin protein ligase)
- UBE2C (ubiquitin conjugating enzyme E2 C)
- CMPK1 (cytidine/uridine monophosphate kinase 1)
- DTNB (dystrobrevin beta)
- DOCK6 (dedicator of cytokinesis 6)
- ATP2B3 (ATPase plasma membrane Ca2+ transporting 3)
- HEMK1 (HemK methyltransferase 1, mitochondrial release factors N(5)-glutamine)
- GRM5 (glutamate metabotropic receptor 5)
- LAP3 (leucine aminopeptidase 3)
- RPN1 (ribophorin I)
- MAP2K5 (mitogen-activated protein kinase kinase 5)
- CA5BP1 (carbonic anhydrase 5B pseudogene 1)
- TALDO1 (transaldolase 1)
- NPAS2 (neuronal PAS domain protein 2)
- CYP2A7 (cytochrome P450 family 2 subfamily A member 7)
- RBCK1 (RANBP2-type and C3HC4-type zinc finger containing 1)
- MSX1 (msh homeobox 1)
- APC2 (APC regulator of Wnt signaling pathway 2)
- APOE (apolipoprotein E)
- EFCAB11 (EF-hand calcium binding domain 11)
- EPAS1 (endothelial PAS domain protein 1)
- HROB (homologous recombination factor with OB-fold)
- MCOLN1 (mucolipin TRP cation channel 1)
- EN1 (engrailed homeobox 1)
- DNAH3 (dynein axonemal heavy chain 3)

Down-regulated or lower (29):
ADH5, IGFBP1, CENPC, DPF2, ARHGAP28, TRPV6, DBP, EPHA3, ZNF586, TCEA2, CENPM, GAPDH, PTK2B, GH1, SPINK2, CEP57, SH3BP5, DICER1, RC3H2, TNFRSF4, FGA, L1CAM, ASAP3, CD86, GDI2,
KIF14, CLDN7, ATXN7L1, L1TD1

Gene set: CPC009 A375 6H-BRD-K00313977-10.0
